Gene list: piribedil-5434
Species: Homo sapiens
Database: Harmonizome dataset CMAP Signatures of Differentially Expressed Genes for Small Molecules
Set type: small molecule perturbation
Association: gene-small molecule associations by differential expression of gene following small molecule perturbation
Measurement: gene expression by microarray

Increased expression (98):
ABI2 ADAM8 AIF1 ALDH3B1 ALOX5 AQP3 ATAT1 ATF5 ATN1 AVPR1B BMP5 C2CD2L C4BPA CAMK2G CCL13 CD52 CDADC1 CELSR3 CHRNB3 CLCN7 CLDN17 CPB1 CTIF DIXDC1 DKFZP434C153
DLX4 DMPK EDA EDNRA FABP3 GM2A GSTT4 HDAC7 HOXA4 HPX IQSEC2 JHY JMJD6 LGALS9 LLPH LMF2 LOC644450 LSP1 MAL MAN2A2 MAP3K12 MAP4 MATN3 MBD2 MMP16
MOGAT2 MTAP MTOR NFKBIL1 OPRK1 OR10J1 OR2B6 OR2F1 PCSK6 PIGQ PIK3IP1 PLEKHM2 PLEKHO2 POFUT1 PPFIBP2 PPP4R4 PTPN1 RASGRP2 RGS10 RMND5A RPL23AP32 RYR3 SCUBE3 SERHL2 SIRT5
SLC52A1 SLPI SMPDL3B SNTA1 SPDEF SPINK4 SPRR1B SRC TBX2 TBX3 TBXA2R TENT5C TEX15 TM4SF4 TNFRSF25 TSBP1 UTRN XIST YPEL1 ZCCHC24 ZHX3 ZNF358 ZZEF1

Decreased expression (97):
A2M, ACTG2, AGMAT, AKR1B1, ANKFY1, ANXA2P3, AOC2, APOLD1, ARHGEF6, ASTE1, B3GALT4, BAP1, BIRC7, C1QTNF3, CACFD1, CAPN5, CCDC186, CCDC71, CNNM1, CNR2, CTAGE9, CXADR, DGCR11, DGKE, FBXL15,
FBXO4, FGD1, FRS2, GCNT2, GNA13, GPR143, H2AC16, H2AC18, H4C1, HHAT, IFI6, IKBKE, IL1RAPL2, KCNK12, KLRG1, LAMC3, LAX1, LEFTY1, LRCH1, MACF1, MDM4, MGC12488, MRPS18C, MUC3A, NOCT,
NOL10, NT5E, NXPE3, OR1G1, PACS1, PCDHA9, PCDHGA10, PCOTH, PDK1, PDPR, PIGN, PLEKHA2, PLEKHB1, PLEKHS1, PMCHL1, PODNL1, POLH, RAB11B, RAB30, RASSF2, RFXAP, RHPN1-AS1, RNF170, RPL10L, RSPH14,
S100A9, SCRN3, SKI, SLC35F5, SLN, SMIM14, SP1, SPON2, STK16, STRA6, STRN, TBL1Y, TESC, TMEM209, TNFRSF11A, TNFRSF14, TRAIP, UBQLN4, USP20, ZNF10, ZNF141, ZNF606
